Set: suloctidil-1297
Species: Homo sapiens
Database: Harmonizome dataset CMAP Signatures of Differentially Expressed Genes for Small Molecules
Set type: small molecule perturbation
Association: gene-small molecule associations by differential expression of gene following small molecule perturbation
Measurement: gene expression by microarray

Increased expression (100):
ADAR, AIM2, APOL6, AXL, BST2, CCL2, CCL4, CCL8, CCNA1, CCR1, CD70, CMTR1, CSF1, CXCL10, CXCL11, DDX60, DSP, EIF2AK2, EXT1, GBP2, GCLM, HERC5, HERC6, HMOX1, IFI16,
IFI35, IFI44, IFI44L, IFI6, IFIH1, IFIT1, IFIT2, IFIT3, IFIT5, IFITM1, IFNB1, IL1RN, IL24, IRF7, IRF9, ISG15, ISG20, ITGA2, KYNU, LAP3, LPAR6, LY6E, MACF1, MT1E, MT1F,
MT1G, MT1H, MT1HL1, MT1M, MT1X, MT2A, MX1, MX2, MYD88, N4BP1, OAS1, OAS2, OAS3, OASL, PARP12, PHF11, PLSCR1, RGL1, RIGI, RIN2, RSAD2, RTP4, SAMD9, SAT1, SHFL,
SLC12A8, SLC30A1, SP110, SP140L, SPATS2L, STAP1, STAT1, STAT2, TAP1, TAP2, TFEC, THBS1, TMEM140, TNFAIP6, TNFSF10, TREX1, TRIM21, TRIM22, TRIM5, TYMP, UBE2L6, USP18, XAF1, ZC3HAV1, ZCCHC2

Decreased expression (99):
- ABCC4 (ATP binding cassette subfamily C member 4 (PEL blood group))
- ADM (adrenomedullin)
- BAHD1 (bromo adjacent homology domain containing 1)
- BCKDHA (branched chain keto acid dehydrogenase E1 subunit alpha)
- C10orf88 (chromosome 10 open reading frame 88)
- C1orf21 (chromosome 1 open reading frame 21)
- CBFA2T3 (CBFA2/RUNX1 partner transcriptional co-repressor 3)
- CCNE1 (cyclin E1)
- CCNE2 (cyclin E2)
- CENPQ (centromere protein Q)
- CHST10 (carbohydrate sulfotransferase 10)
- CPSF7 (cleavage and polyadenylation specific factor 7)
- CTSG (cathepsin G)
- DCPS (decapping enzyme, scavenger)
- DECR2 (2,4-dienoyl-CoA reductase 2)
- DNAJA3 (DnaJ heat shock protein family (Hsp40) member A3)
- DNAJC17 (DnaJ heat shock protein family (Hsp40) member C17)
- FPGS (folylpolyglutamate synthase)
- FURIN (furin, paired basic amino acid cleaving enzyme)
- GCHFR (GTP cyclohydrolase I feedback regulator)
- GEMIN4 (gem nuclear organelle associated protein 4)
- GNL2 (G protein nucleolar 2)
- GPR65 (G protein-coupled receptor 65)
- GUF1 (GTP binding elongation factor GUF1)
- HILPDA (hypoxia inducible lipid droplet associated)
- HOPX (HOP homeobox)
- HP (haptoglobin)
- HRAS (HRas proto-oncogene, GTPase)
- HSPA4L (heat shock protein family A (Hsp70) member 4 like)
- IL4R (interleukin 4 receptor)
- IMPDH1 (inosine monophosphate dehydrogenase 1)
- ITGB7 (integrin subunit beta 7)
- ITPKB (inositol-trisphosphate 3-kinase B)
- KAT2A (lysine acetyltransferase 2A)
- KCNN2 (potassium calcium-activated channel subfamily N member 2)
- LOC202181
- MAGEF1 (MAGE family member F1)
- MAN2A1 (mannosidase alpha class 2A member 1)
- MAPKAP1 (MAPK associated protein 1)
- MCRS1 (microspherule protein 1)
- MGAT4A (alpha-1,3-mannosyl-glycoprotein 4-beta-N-acetylglucosaminyltransferase A)
- MICAL1 (microtubule associated monooxygenase, calponin and LIM domain containing 1)
- MMACHC (metabolism of cobalamin associated C)
- MOCOS (molybdenum cofactor sulfurase)
- MS4A6A (membrane spanning 4-domains A6A)
- MXD3 (MAX dimerization protein 3)
- MYBBP1A (MYB binding protein 1a)
- MYLIP (myosin regulatory light chain interacting protein)
- NDE1 (nudE neurodevelopment protein 1)
- NMB (neuromedin B)
- NMD3 (NMD3 ribosome export adaptor)
- NSMF (NMDA receptor synaptonuclear signaling and neuronal migration factor)
- NT5M (5',3'-nucleotidase, mitochondrial)
- NTSR1 (neurotensin receptor 1)
- P2RX5 (purinergic receptor P2X 5)
- PAFAH1B3 (platelet activating factor acetylhydrolase 1b catalytic subunit 3)
- PCID2 (PCI domain containing 2)
- PLEKHJ1 (pleckstrin homology domain containing J1)
- POLR1G (RNA polymerase I subunit G)
- PPFIA4 (PPFI scaffold protein A4)
- PTCD2 (pentatricopeptide repeat domain 2)
- RGP1 (RGP1 partner of RAB6A GEF complex)
- RIDA (reactive intermediate imine deaminase A)
- RLIG1 (RNA 5'-phosphate and 3'-OH ligase 1)
- RMND1 (required for meiotic nuclear division 1 homolog)
- RRP1 (ribosomal RNA processing 1)
- RWDD3 (RWD domain containing 3)
- SAC3D1 (SAC3 domain containing 1)
- SCAI (suppressor of cancer cell invasion)
- SCML2 (Scm polycomb group protein like 2)
- SERINC5 (serine incorporator 5)
- SETD6 (SET domain containing 6, protein lysine methyltransferase)
- SHPK (sedoheptulokinase)
- SIRT7 (sirtuin 7)
- SLC17A9 (solute carrier family 17 member 9)
- SLC22A4 (solute carrier family 22 member 4)
- SLC39A7 (solute carrier family 39 member 7)
- SOHLH2 (spermatogenesis and oogenesis specific basic helix-loop-helix 2)
- TERT (telomerase reverse transcriptase)
- TESC (tescalcin)
- THEM6 (thioesterase superfamily member 6)
- TIMM50 (translocase of inner mitochondrial membrane 50)
- TLCD3A (TLC domain containing 3A)
- TNFSF14 (TNF superfamily member 14)
- TOLLIP (toll interacting protein)
- TOMM22 (translocase of outer mitochondrial membrane 22)
- TUSC2 (tumor suppressor 2, mitochondrial calcium regulator)
- TWNK (twinkle mtDNA helicase)
- TXNL4B (thioredoxin like 4B)
- UBQLN4 (ubiquilin 4)
- UNG (uracil DNA glycosylase)
- VSIG4 (V-set and immunoglobulin domain containing 4)
- WDR3 (WD repeat domain 3)
- XPO4 (exportin 4)
- XRCC3 (X-ray repair cross complementing 3)
- ZBTB44 (zinc finger and BTB domain containing 44)
- ZC3H12A (zinc finger CCCH-type containing 12A)
- ZNF248 (zinc finger protein 248)
- ZNF665 (zinc finger protein 665)
